PTGFR knockdown 96h HA1E
Homo sapiens, Enrichr library L1000 Kinase and GPCR Perturbations

Set type: genes differentially expressed after knockdown, knockout, mutation or overexpression of the named gene
Resource: https://clue.io/

Up-regulated or higher (300):
ABCC9, ACACB, ADAMTS20, ADAMTSL4, ADCY2, ADISSP, ADSL, AGBL3, ALDH3B2, AMD1, ANKRD53, ANKRD7, ANKZF1, AP2S1, APIP, APPL1, ARHGAP15, ASTN1, ATG4B, ATP9A, B9D1, BAIAP2L2, BAMBI, BARD1, BCO1,
BCOR, BIRC5, BLTP2, BRD2, BTG4, BTN2A1, BUB1, CACNG5, CANT1, CAPZA2, CBR1, CCDC198, CCDC69, CD68, CD96, CDC25C, CDH7, CDK1, CDKL3, CDKN1C, CEP162, CEP164, CFAP46, CGRRF1, CHRNA10,
CLASP1, CLPS, CMTR1, CNTLN, CNTN5, CNTNAP3B, COTL1, CR1, CRADD, CRISP1, CSH1, CSTA, CUL9, CXCL3, CYLC1, CYLC2, CYP2A7P1, CYP2R1, DCAF1, DCK, DCTN2, DEPDC1, DHX8, DIAPH3, DNAJC24,
DNTTIP2, DOCK10, DOCK5, DZIP3, EDDM3A, EDDM3B, EED, EIF2AK1, EIF3D, EIF3M, ELOC, ENTPD3, EPS15L1, EVI5, EVL, EXOC5, EXOSC1, FAM13C, FAM53B, FBXL18, FBXO40, FLJ20712, FLRT2, FLT1, FOXC2,
FOXO4, FUT4, FZR1, GAPDHS, GCM1, GH2, GJA9, GMEB1, GML, GNB5, GPATCH1, GPATCH8, GPR25, GPR75, GRM8, GUF1, GZMM, H2BC12L, H2BC6, H3C8, H4C7, HADH, HCG4B, HCN4, HDAC2,
HHLA2, HLA-DRB6, HNRNPH2, HNRNPM, HSF2, IFNA2, IFT54, IGH, IL19, IL36R, ILKAP, INAVA, ITGB1, KHK, KIAA0087, KIF22, KLF7, KLRA1P, KNL1, KRR1, KRT1, LDB1, LDHAL6B, LHB, LINC01711,
LMAN2, LMF2, LOC100287483, LOC100505960, LOC157627, LOC257152, LPL, LRRC37BP1, LTB4R, LY6G6E, MAGEB4, MARCHF7, MCF2L2, MGAT4C, MGAT5, MIA2, MMP13, MOS, MRNIP, MXD3, MYF5, MYL12A, MYO5A, MYOM2, NAT8B,
NCBP3, NDC80, NEIL3, NHLRC2, NKX2-5, NOD1, NOX3, NPY2R, NSUN7, NXT1, OPRM1, OR2W1, OSBPL2, PACC1, PAPOLG, PCDHA2, PCDHB17P, PCYT1B, PECR, PHF14, PHLPP2, PIK3CG, PNPLA2, PPIAL4A, PPP1R12A,
PPP1R3A, PPP1R9A, PPP4R2, PPP6R3, PRELID3A, PRKD1, PRL, PRLR, PRUNE1, PTGFR, PTPN21, PTPRJ, PTTG3P, PYGO1, RAB33A, RAB40A, RARS2, RASSF4, RBMXL2, RBPJ, RFPL3S, RNF144A, RNF32, RNF8, RPL7,
RPS14P3, RPS16, RPS17, RPS6, RRP8, RTEL1, SAFB, SCIN, SCN11A, SEMA3D, SEMA6C, SENP7, SF3A2, SH3BGR, SIRPA, SKIL, SLA, SLC1A4, SLC39A9, SLC4A7, SLC8A1, SLC9A2, SLCO1A2, SLITRK2, SMAD4,
SMOX, SNX2, SOCS7, SOX12, SPAM1, SRRM2, SRRT, STAT4, STMN3, SUGP1, SUZ12, SYNPO2L, TAF7L, TAP2, TAS2R10, TAS2R8, TCF25, TEX14, THOC2, TLE1, TNPO3, TRAF1, TRPC3, TRPC5, TSPAN8,
TTTY2, TYRP1, UBB, UBE2I, UNC5C, USP21, USP8, VAV1, VHL, VPS13A, WDR37, WDR44, XRCC5, ZBTB39, ZBTB7A, ZFP36L2, ZFPL1, ZNF224, ZNF334, ZNF354A, ZNF45, ZNF473, ZNF480, ZNF562, ZNF609

Down-regulated or lower (300):
SOCS3, GLP1R, SCGB1D2, AFF3, RAB4A, HOXA3, STAM2, PRY, TAF6L, KIR2DL1, CCN2, TBL1XR1, C8A, CAMK2G, MTMR8, PCYT1A, PATJ, LRRC75B, NKX2-8, SCN1B, RSPH6A, ACR, PRB1, ZNF148, ADAMTS13,
ZNF668, LSM12, GSTT4, ROS1, SPRYD7, ADAM9, C11orf58, GPATCH4, PON1, XPO4, ADRA1D, NCR2, RAD17, QPCTL, ABCC8, ABCC4, SLC38A1, ZNF253, GCDH, SLC6A16, CCN1, PAQR6, RECQL5, AGTR2, PPIB,
CD177, GOLGA8G, PCBP4, PLP2, ROBO4, RPGRIP1, THOP1, KISS1, WDR5B, MEAF6, HTR5A, OR10H3, AKAP6, NUFIP1, FANCA, DNAJC11, PXDN, RAP1GAP, RXRG, CC2D1A, MT1X, SSNA1, NBR1, TIMP1, SEMA6D,
DISC1, FGF22, UMPS, GRM4, IPO5, SDC1, PARD6A, CD9, DDX47, NDUFA13, PLA2G2E, SELL, STK3, NDUFA9, NQO2, FOXE1, CDH18, NELFE, CLDN9, CYP26B1, TRAP1, CCL16, SLC10A1, WDR26, PRDX3,
TBL1Y, CAPN2, MPI, SORBS3, HRH2, ZC3H13, POP1, RAB3GAP1, CRABP2, GPR161, CSNK1E, KCNJ10, ABT1, PXN, TTPA, ATAD3A, MGLL, USP16, NSMAF, PHLDB1, RBPJL, SHANK1, MFAP3, WT1-AS, TAS2R13,
RHOF, TP53I3, GNAT2, LHX5, EXOSC2, MLX, TFAP2C, OBSCN, RABGGTB, ZC2HC1C, NDUFV2, DAO, AMIGO2, BRS3, HNRNPU, OAZ3, KMT2D, SLC5A4, MSL1, NDST1, NIF3L1, CRYZL1, CORO1B, POM121, SLC10A3,
PDK3, MYH14, SEMA3B, PHF2, AFDN-DT, DHX30, FILIP1L, ZXDB, DIPK1A, TLE5, TNFAIP2, ADM, LOC440792, HEXA, HTR3B, SSTR1, TMCC1, SUPT20H, F13B, FKBP4, GRIK3, HIC1, CDK17, MBP, TNFRSF10D,
DNAH9, COL6A1, CCIN, APLNR, AARS1, AP4S1, P2RX6, TOPBP1, RAD51AP1, LOC92249, RAB3IL1, SUPT6H, WNT2, RTL10, BFSP2, CYP2C8, CHI3L2, LOC254896, LPCAT3, FGF6, ERBB3, PKD1, RNF208, ASIC3, GPM6B,
VCL, UTP25, ESRRA, ODAD2, KXD1, OR2H2, CYP2A13, UNC45A, MRPL39, KLHL1, SINHCAF, RRM2, SCGB2A1, COL3A1, SAG, DEPDC5, TRAF3, DNAJC17, RFTN1, FGFR2, TMEM53, JAK3, ACHE, WWC3, MASP2,
TTLL5, TAGLN, PLXNA3, GP9, CYP2D6, SPAG11A, MYNN, PRMT2, TTC39A, FOXM1, UBL4A, FAM8A1, ZNHIT2, IDE, CRB1, PTGS1, SNX5, MRPL28, RGCC, UBE2N, RHBG, USP27X, NTF3, ACTG2, SNRPD3,
SERPINF2, ZNF335, DNAJA4, KLHL11, POLR3E, PARVB, CACNB2, ENDOD1, GBX2, NBR2, BCAS4, SETD1B, RFPL3, PEX19, PDZRN4, CYP2W1, LPP, GTF2F1, PICALM, POLR3D, PTPRK, F10, JADE2, NXN, PRKCD,
CYP3A4, DDX18, NDUFA8, MOCS3, PDX1, VPS35, HGH1, WDR43, DENND2A, SYNJ1, GABRQ, MRPL13, ZWINT, CSTPP1, HLCS, MBTPS2, UPK2, ST8SIA2, BMP3, PRR13, VANGL1, DAPK3, PIGP, SLC16A8, DNASE1L1
